# BRD-K24132293_PIPLARTINE_HA1E_6.0_h_10.0_um

Organism: Homo sapiens
Source: Harmonizome dataset LINCS L1000 CMAP Signatures of Differentially Expressed Genes for Small Molecules
Set type: small molecule perturbation
Association: gene-small molecule associations by differential expression of gene following small molecule perturbation
Measurement: gene expression by L1000 assay

Increased expression (65):
- 1060P11.3
- APOBEC3B (apolipoprotein B mRNA editing enzyme catalytic subunit 3B)
- BCHE (butyrylcholinesterase)
- C1QA (complement C1q A chain)
- C1QB (complement C1q B chain)
- CCL4 (C-C motif chemokine ligand 4)
- CCND2 (cyclin D2)
- CD163 (CD163 molecule)
- CHMP2A (charged multivesicular body protein 2A)
- CTSV (cathepsin V)
- CYBB (cytochrome b-245 beta chain)
- DCTN1 (dynactin subunit 1)
- DDIT4 (DNA damage inducible transcript 4)
- DNAJB1 (DnaJ heat shock protein family (Hsp40) member B1)
- DSP (desmoplakin)
- EGR1 (early growth response 1)
- FCER1G (Fc epsilon receptor Ig)
- FCGR3B (Fc gamma receptor IIIb)
- FOS (Fos proto-oncogene, AP-1 transcription factor subunit)
- FOSB (FosB proto-oncogene, AP-1 transcription factor subunit)
- GSN (gelsolin)
- H2BC12 (H2B clustered histone 12)
- HBB (hemoglobin subunit beta)
- HERPUD1 (homocysteine inducible ER protein with ubiquitin like domain 1)
- HSPA1A (heat shock protein family A (Hsp70) member 1A)
- HSPA6 (heat shock protein family A (Hsp70) member 6)
- HSPH1 (heat shock protein family H (Hsp110) member 1)
- ID2 (inhibitor of DNA binding 2)
- IFITM1 (interferon induced transmembrane protein 1)
- ITM2A (integral membrane protein 2A)
- ITM2C (integral membrane protein 2C)
- KLF4 (KLF transcription factor 4)
- ME1 (malic enzyme 1)
- MTA1 (metastasis associated 1)
- MTSS1 (MTSS I-BAR domain containing 1)
- MUC5B (mucin 5B, oligomeric mucus/gel-forming)
- NANS (N-acetylneuraminate synthase)
- NGRN (neugrin, neurite outgrowth associated)
- NPEPL1 (aminopeptidase like 1)
- NR4A2 (nuclear receptor subfamily 4 group A member 2)
- NRDC (nardilysin convertase)
- NT5E (5'-nucleotidase ecto)
- P4HB (prolyl 4-hydroxylase subunit beta)
- PACSIN3 (protein kinase C and casein kinase substrate in neurons 3)
- PDGFRA (platelet derived growth factor receptor alpha)
- PLA2G2A (phospholipase A2 group IIA)
- PMAIP1 (phorbol-12-myristate-13-acetate-induced protein 1)
- PTCH1 (patched 1)
- REEP1 (receptor accessory protein 1)
- RGS1 (regulator of G protein signaling 1)
- RGS2 (regulator of G protein signaling 2)
- RUBCNL (rubicon like autophagy enhancer)
- S100A8 (S100 calcium binding protein A8)
- S100A9 (S100 calcium binding protein A9)
- SERPINE2 (serpin family E member 2)
- SESN1 (sestrin 1)
- SMARCA4 (SWI/SNF related BAF chromatin remodeling complex subunit ATPase 4)
- STAR (steroidogenic acute regulatory protein)
- STAT1 (signal transducer and activator of transcription 1)
- THBS4 (thrombospondin 4)
- TSPAN8 (tetraspanin 8)
- TWF1 (twinfilin actin binding protein 1)
- UCP2 (uncoupling protein 2)
- VAMP8 (vesicle associated membrane protein 8)
- WWOX (WW domain containing oxidoreductase)

Decreased expression (94):
ALB, APP, ARHGAP29, ARID4B, ARID5B, ASB13, ASPA, ASPH, ATP13A3, BAG5, BEX4, BHLHE40, BST2, CBFB, CCNA2, CCNF, CDCA4, CDKN1B, CELF2, CLDND1, CXCL13, CXCL14, CYP4B1, DCK, DEPP1,
ENPP2, ETS2, F2RL1, FASTKD5, FMO2, FOSL1, FOXO3, GEM, GLIPR1, GSPT2, GUCY1A1, HOXA10, HOXA5, HOXB2, HOXB6, IER3, IL1R1, ITPR1, JUN, KAT6A, KCNE4, KHDC4, KLF9, KLHL9, KRT14,
LEPROT, MAFF, METTL3, MME, MYC, NFKBIA, NPY, NRIP1, NRN1, NUCKS1, NUP153, NXT1, PACSIN2, PANK3, PDP1, PEG10, PKD2, PTHLH, PTX3, RIN2, RNASE1, RNASE4, RPP38, RRP8, RSBN1,
RYBP, SDC4, SDHC, SELENOP, SLC4A7, SMAD1, SPRED2, SPTSSA, SS18L2, TBC1D9, TCIM, TFPI, TGFBR2, TMF1, UTP3, WEE1, ZBTB18, ZNF217, ZNF589
